# Gallic acid_C-33 A

Organism: Homo sapiens
Source: Harmonizome dataset Tahoe Therapeutics Tahoe 100M Perturbation Atlas
Set type: drug perturbation
Association: gene-drug perturbation associations by differential expression of gene following drug perturbation
Measurement: gene expression by RNA-seq

Gallic acid perturbation in C-33 A cell line (Tahoe Therapeutics)

Increased expression (100):
ACTG1, STAT1, ERBB4, MKI67, ENO1, COL5A2, BNIP3, IMMP2L, ZNF608, CENPF, NR5A2, RPL3, SHROOM3, RAD51B, RPL4, HSPA8, EIF4B, ADAR, OSBPL10, USP9X, CKAP5, CDH18, TENM3, TBC1D5, WLS,
HNRNPU, SRSF4, DCDC2, TOX, RRM2, UCHL1, NPM1, EIF4G2, DYNC1H1, CTNNA3, ATG10, HNRNPR, DDX39B, RPS2, IFI6, PTPRG, SYNE2, NEBL, CENPE, TAF15, MACF1, PCM1, MAP3K14, DNAJC5, CARD18,
BAZ2B, PGK1, POTEF, RPS3, PHACTR4, CEP250, ZNF644, HNRNPA1, RPLP1, SMC1A, ZNF146, TOP2B, THRAP3, LSM14A, PARP14, ASPM, LRRFIP1, RBBP7, ATP11A, PRICKLE1, FAT1, RIGI, CEP112, SNRNP70, YAP1,
RNF213, WWOX, RERE, NSD1, WNK1, TOP2A, TPR, DDX6, PRRC2B, EIF3A, RPL27, MATR3, HMGB2, ARHGEF12, ILF3, BABAM2, MNMIP1, LRBA, KDM1A, PAQR7, KPNB1, ATP5F1A, CSDE1, CNTRL, PPP2R1A

Decreased expression (100):
UBC, GAPDH, NR4A3, HSP90B1, ERO1A, GBE1, HSPA5, RBPJ, DNAJC1, SLIT2, SCD, SPDYA, SLC2A3, RPS27A, TMSB10, RPS6, SLF1, RPS5, RPL23, RPS11, RPS24, PPP1CC, WDR45B, VCL, ZFP36L1,
TTC3, RPL34, HMGA1, PDIA3, SLC38A2, RPL32, JUN, ASCC3, DNAJA1, WSB1, NUP58, RABGEF1, RAB1A, RAP1B, SEC31A, ZFAND3, SNX14, ARB2A, MCTP1, ZCCHC7, EMP1, VDAC1, ARID2, MAP1LC3B, H1-0,
NUCKS1, CTNNA2, FOXO3, KMT2E, HMGB1, TRIO, ITGB1, NBEAL1, RPS15, EPC1, CCNI, SSBP2, HOMER1, EEF1G, NUFIP2, VMP1, ARID4B, EFNA5, TPT1, RLF, TBC1D32, ZSWIM6, CALU, AP2B1, FXR1,
KIAA1958, SETD5, POLR2A, NAA15, RBM25, ESYT2, ATP9A, MED14, RCC1, ANKRD12, UBE2E2, CANX, JARID2, AEBP2, SPAG9, FUS, CNOT2, B2M, MKLN1, GARS1, STAU1, TTC17, RPL9, RNMT, SBF2
